Gene list: SP100
Species: Homo sapiens
Database: Harmonizome dataset CM4AI KOLF21J CRISPRi Gene Perturbation Atlas
Description: SP100 nuclear antigen. This gene encodes a subnuclear organelle and major component of the PML (promyelocytic leukemia)-SP100 nuclear bodies. PML and SP100 are covalently modified by the SUMO-1 modifier, which is considered crucial to nuclear body interactions. The encoded protein binds heterochromatin proteins and is thought to play a role in tumorigenesis, immunity, and gene regulation. Alternatively spliced variants have been identified for this gene; one of which encodes a high-mobility group protein. [provided by RefSeq, Aug 2011] (NCBI Entrez Gene Database, 6672)
Set type: gene perturbation
Association: gene-gene perturbation associations by differential expression of gene A following perturbation of gene B
Measurement: gene expression by RNA-seq

Increased expression (215):
CFHR1, CD19, PRICKLE4, FGL1, FOXA2, HORMAD1, PROB1, GJB1, HBA1, SLC46A3, ADGRE3, CHRND, GJA9, GPR75, CCDC116, TMPRSS11F, FAM187B, PLEKHG7, ZACN, FAM167B, PAX1, ASB12, NFAM1, OR52B2, COL15A1,
SPEG, DIO1, TAS2R13, MPO, SPACA7, SPACA5, SPP2, OR2AJ1, PCDH8, C19orf67, ADAD2, MYOM2, C11orf87, NRROS, AVPR2, BAAT, BHLHE40, PRDM1, SMIM39, LOC122539214, DERPC, SLC7A13, AVPR1B, GPR35, DUSP9,
APOBEC3H, PROZ, TAF11L11, LORICRIN, CCN5, SPMIP1, SMIM43, MINDY4B, H3C3, STPG3, MAJIN, NFILZ, LRATD1, ASB5, RDH8, GCSAM, TLR6, C1orf162, MEOX1, CLDN9, KLHL31, ZNF436, RLBP1, CD300E, SLC9A3,
MYOC, EXOC3L1, UGT2B7, NDP, HNF1B, FRK, ADIG, SAA4, GSC, CLDN22, NDRG1, SERPINA9, CEBPE, RBBP8NL, ARHGAP20, SPZ1, APOD, SLC25A31, FBXO39, TTBK1, RSPH10B, KLHL10, CMTM5, ZNF679, TRIM29,
DBX1, FAM25A, ARR3, RETNLB, CTSE, TAT, LOC124906892, KLK11, GABRR2, CPA2, TEX12, RGS4, PTPN20, UGT2B17, KLF4, C2orf66, FCRLB, CYP2A6, SMIM23, TMEM31, REG1A, CARD9, ITGAL, SNTN, CCDC166,
FCAR, MRGPRX3, TGM4, GOLGA8R, ADAM20, GPD1, CEACAM21, FGF18, CHRDL2, ZNF835, ABCA10, ALDH8A1, GCSAML, GPR78, NR4A3, BTG4, CXorf58, TEKT2, KANK4, SAXO4, ALG1L2, TMEM25, IRS2, DOK3, ZNF664,
HAVCR2, SPATS2, NDUFB6, ARMC5, NDUFC1, UFM1, NRG3, PES1, ATRNL1, IFIT5, HEY1, AGBL4, THSD7B, EPCIP, FKBP2, PHF1, LGALS9, ZSCAN22, NOPCHAP1, SYCP3, DYSF, UTP14A, TAS2R30, NCR3LG1, VENTX,
NUP153, NPRL2, SNAI3, GBX2, SCEL, ATP5MF, MYO10, SH2D4B, SURF1, MZT2B, IQUB, NPAS3, BTBD3, SURF4, DECR1, NIPAL2, CRISPLD1, GAS2L3, PLOD2, ZNF92, PDRG1, TSHZ2, NAP1L4, C19orf44, ZNF620,
AKAP13, MAK, SLX4, CRYAB, ARHGAP19, GTF3C1, TIGD3, QSOX2, USP31, POGLUT2, ITGB8, QARS1, FAM204A, SMCHD1, NOXRED1

Decreased expression (82):
TNN, MRAP, CFAP52, C8orf58, SLC30A4, KCNJ10, UPP2, NWD2, GAD2, TMEM150B, SP6, B3GNT3, GNRH1, KASH5, DNAI7, TRPA1, PDE1B, LTC4S, SRL, TMEM100, PRODH, CATSPERZ, VAX2, CBX8, ZNF843,
PCDHGA4, JSRP1, PLCL1, AMN, AKR7A3, MAP6, ITGAM, GFY, ARL11, MSI1, RPL22L1, SLC3A1, SLC5A10, EBF1, TIMM22, SPRY3, PHF12, SUN2, CTC1, B4GAT1-DT, CADPS, COL26A1, TMEM216, PRSS36, P3H3,
AGPAT3, TBC1D23, NAAA, VCP, PDE4B, ZYG11A, YDJC, CORIN, COL6A6, ABCB4, SLC47A1, CCDC159, CST3, MICALL2, BARD1, CYGB, SP140, PTGR3, OVCH1, TPP2, TUBB, UBE2K, PAIP2, COQ10A, MYO15A,
SYT1, BOLA1, SPSB1, HMGCR, PMPCA, SLC15A3, NME3
